MW-STK33-2B
Homo sapiens, Enrichr library LINCS L1000 Chem Pert Consensus Sigs

Set type: genes differentially expressed after treatment with a drug or compound
Resource: https://maayanlab.cloud/sigcom-lincs/#/Download

Up-regulated or higher (246):
TVP23B, CAST, BCAT1, FGF9, AUH, HMMR, IDH3A, VLDLR, CDC37L1, GREM1, SLC39A14, MBNL1, DCPH1, TRPS1, NCK2, GPRC5B, SPRR1B, TRIM22, GJA1, SGK1, USP22, MRPS30, MERTK, DNAJC16, CA2,
CCN3, OXR1, IQCK, SLBP, CCND3, LUM, CHN1, SLC1A1, PRAME, PLPPR4, LIMS1, NT5E, EBNA1BP2, CCNB2, CDK4, FGFR3, SLC38A4, SCGB2A1, GDF15, ALDH5A1, TTK, TWIST1, OXCT1, TRAM1, SMARCA2,
DNAJA1, ASAH1, CD164, SLC25A14, MFAP5, SPAG1, SLC7A1, BET1, HSPA4, NRN1, TOP2A, PCLAF, RRP1B, KTN1, SORBS2, DLGAP5, CHORDC1, CLINT1, PRPF4, S100A2, SMC2, LYPLA1, POLR2K, HIGD1A, TRIM2,
YRDC, RAD51AP1, HOXA10, PBK, PIK3CA, MET, EGR3, THUMPD1, RABGGTB, PCLO, DDX21, MYO6, CD59, STAT1, HSP90AA1, DAB2, SEC14L1, THY1, AP1S2, ASPM, ASPH, QPCT, LRRC15, S100A7, PDE4B,
SUCLA2, PTP4A1, ESRP1, HACD2, NRIP1, ST6GALNAC2, CNIH1, ZNF395, ADI1, TNFRSF11B, IL20RA, ZFAND1, GRB7, CP, DNAJB1, KANK1, ATF1, RANBP6, UFM1, RSL24D1, EIF3E, DAZAP2, NDUFA5, IFIH1, LDHB,
TIMM9, DLD, CCNA2, RCN2, POSTN, TCEAL9, TFAP2C, BTG3, PTPN3, TMEM70, GMNN, PDP1, SLC25A4, GBE1, CXCL9, SLC26A2, DEPTOR, PROM1, ATMIN, GCH1, EEF1E1, DNAJA3, OXTR, LEF1, PRRX1,
SULF1, USP1, ADCY1, ATP2B2, VTCN1, S100A8, ATP6V1C1, IL13RA1, NUSAP1, CXCL10, RAI14, TWF1, WFDC2, KIF2C, GLUL, ABCC4, KLHL2, STOM, KRT23, CYCS, RACGAP1, POLE3, SAR1B, COPS2, UBA2,
COL11A1, CXCL12, CLEC2B, SLC25A32, PLSCR1, GRAMD2B, ATG3, DDX60, KRT5, HSPH1, GOLT1B, KRT14, SOX17, CANX, MAD2L1, ZBTB18, IPO13, MYBL1, UQCRB, APOBEC3B, XBP1, ZIC1, MFHAS1, EMC2, TSPYL5,
ADM, KRT17, G3BP1, BEX4, GGH, ISCA1, EMP1, RGCC, KRT6A, FASTKD5, GPNMB, RNF6, PTK2, PPP6C, VAMP7, RASGRP1, SEH1L, USP33, RANBP2, KRT15, LOX, NMI, CPB1, NEMF, CMPK1,
EPB41L2, HECA, XPO7, NTRK2, PDCD10, STC2, GOLGA4, KRAS, SERPINI1, PSAT1, SMC1A, CDK2, CEP57, PLPP2, ITGB3BP, EMX2, COL15A1, NNT, DEK, ECT2, DLX5

Down-regulated or lower (250):
FKBP2, PTGIS, MYL6B, MAGED1, FLRT3, SOBP, CDA, PNMA1, SASH3, LTBP4, ETFB, APOA1, UBR4, SOX11, TFDP2, GAP43, SORD, GATA6, PLAC8, ATP9A, CCL2, F2R, ADIRF, CPA3, ACTG2,
ELOB, TTN, RPS6KA1, NFATC3, FABP7, VPS28, NT5C, HNRNPA0, RUFY3, NOTCH2NLA, NLRP2, RARRES2, NKG7, PDLIM3, POU2AF1, KLK11, LIPG, NTS, PLCB3, PLEK2, KRT18, MGP, CTSG, RAMP1, FST,
CFD, GPM6A, NFKBIA, CD93, GALC, IDH1, SOD3, RNPEP, PLN, RAB11FIP1, BMP2, PIH1D1, STON1, LGALS1, PDGFRA, SLC38A1, COL4A6, PXDN, AKR1B10, AGR2, SFTPA2, HSPB8, MATN2, PLAU, DUOX1,
POLD4, CASP10, FPGS, BCAS1, FEZ1, GSTA4, CORO1A, PTPRN2, KDM5D, ATRAID, PRKCB, GPX3, CDC42, TESC, ALOX5AP, RASSF4, GGT1, C7, GM2A, ZCCHC24, CYP3A5, DPEP1, PALLD, TSPAN8, SRPX,
MSLN, IGF2BP3, PRSS3, PHLDA1, GALNT6, RHOF, PIM1, CTSD, TPSB2, COL14A1, DES, TFF3, TMEM131L, IER3, TM4SF1, DPYSL3, TFF1, RBP1, CXCL1, DHRS2, CXCR4, REX1BD, LGALS3BP, SFTPC, PGLS,
ZBTB20, WWTR1, JPT1, LIF, KLF6, NEFH, ALOX15B, SVIL, SPINT2, FBP1, GALE, F2RL1, FOXF1, LPCAT1, RRBP1, SOWAHC, FUT8, ANXA6, PBX1, TFPI, ENTPD1, VASH1, STAB1, TBL1X, LAMA4,
SCARB1, SFTPB, TGFBI, ZFPM2, NES, CLU, ABCA8, EIF1AY, CES1, SLPI, HAMP, NR2F1, TUBA1A, OTULINL, GPX2, CYP4B1, FABP5, ANXA3, ZNF721, CEACAM6, EMILIN1, CTSE, PEG3, CRABP1, CD70,
WSB1, SOX9, CTSC, CLDN5, ARHGDIB, JAM3, CSF3, HBEGF, NELL2, TARP, DSTN, ALDH1A3, MAP4K4, HSD11B1, NCAM1, NPEPL1, ALCAM, GAL, SFRP1, HPCAL1, DUSP4, FRZB, CTSH, S100P, EPHB2,
NLGN4X, FXYD6, CXCL8, FOXO3, FCGBP, SIDT2, TYROBP, DIXDC1, ETS1, ACTC1, CHGB, TFF2, DMBT1, NR2F6, BASP1, TACC2, PGC, GP1BB, ASL, NPIPB3, QSOX1, MUC5AC, INAVA, CHRDL1, CD79A,
PROCR, DUOX2, VAMP8, MFAP4, GSTM3, LAMC3, ID4, EPHA2, MZB1, TCF21, PLA2G2A, ABCA3, ZNF160, STXBP2, TIPARP, LCN2, TGFB3, MYH11, AOC1, LPL, CAPG, GGTLC1, SPOCK2, ALDOC, FN1
